Genes Up-Regulated In Striatal Cholinergic Interneurons Of zQ175DN Vs HdhQ20 PMID32681824
Homo sapiens, Enrichr library HDSigDB Human 2021

Study: PMID:32681824
Set type: gene signatures collected for Huntington's disease research
Resource: https://www.hdinhd.org/

Genes (230):
ACAT1, ACBD5, ACTR1B, ACTR2, ACYP2, ADK, AGTPBP1, AHI1, ALG2, ARF1, ARF4, ARMCX5-GPRASP2, ATP1B1, ATP5F1B, ATP6V1A, ATP6V1B2, ATRX, BMPR2, BPNT1, BRINP3, CAB39, CAND1, CAP2, CAPNS1, CAPNS2,
CAPRIN1, CAPZA2, CBX3, CD81, CDC42BPB, CDC50A, CDS2, CFL1, CLIP3, CLTC, CMAS, CNOT1, COP1, COPA, COQ5, CS, CSTF2, CTNNA2, CUL3, CUTA, DCAF7, DCLK1, DDX39B, DLD, DMXL2,
DNAJA1, DNM1L, DOP1B, DYNC1I2, EDF1, EID1, EIF4G2, EIF4H, EIF5A, EIF5AL1, EMC4, EPM2AIP1, EVI5, EXOC1, FAM8A1, FGF13, FHL1, FKBP1A, FKBP1C, FNDC3A, G6PD, GAPDH, GDI1, GLRB, GLS,
GMPS, GOLPH3, GOT1, GOT2, GPM6A, GPRASP2, GTF2H2, GTF2H2C, GTF2H2C_2, GUCY1A1, HERC3, HIKESHI, HNRNPA2B1, HNRNPH1, HNRNPH2, HNRNPK, HNRNPU, HSP90AA1, HSP90AA4P, HSP90AB1, HSP90AB3P, HSPA4, HSPA4L, IDH3A, IFT20,
IMPA1, INPP5F, KIF3A, KIF5A, KIFAP3, KLHL9, KPNA1, LDHA, LMO4, LTBP4, MAGED1, MAGEE1, MAP2K1, MAPK10, MAPRE3, MARCKS, MEF2A, MRPS31, MYO5A, NAPG, NDRG4, NEDD4, NF1, NPBWR1, NRXN1,
NSF, OLA1, ONECUT1, OPA1, OST4, PAFAH1B1, PAICS, PCMTD2, PDE4B, PDHA1, PDHA2, PHYHIPL, PJA2, PKIA, PKM, PLEKHD1, POLR2A, POLR2B, PPP2CB, PREPL, PRKACA, PRKACB, PRPF8, PRUNE2, PSENEN,
RAB12, RAB6A, RAB6C, RAB6D, RAC1, RALGAPA1, RB1CC1, RBM25, RBM3, RIT2, RLIM, RNF14, RNF5, RNPC3, RPH3A, RTN1, RTN3, RTN4, SCOC, SDCBP, SDHA, SEC23A, SEPTIN7, SLC25A12, SLC25A3,
SLC25A4, SMIM10L1, SNAP47, SNRPN, SNURF, SNX12, SPTSSB, SRSF5, SSB, STUM, STX12, SYP, SYT1, TAF1, TAF1L, TBL1X, TBL1Y, TCAF1, TECR, TFG, TMEM126A, TMEM47, TOP1, TP53, TRIM32,
TRPC4AP, TSPYL1, TSPYL2, TSPYL6, TTC7B, UBA1, UBE2D2, UBE2D3, UBE2J1, UBE2K, UBE3A, UBL7, UFD1, UGP2, VAMP2, VBP1, VPS26A, VPS35, VPS53, WBP2, WDR35, WDR47, WDR7, YWHAE, YWHAZ,
ZC2HC1A, ZCCHC12, ZCCHC18, ZWINT, ZYG11B
